Organism: Homo sapiens
Source: Enrichr library HDSigDB Human 2021
Set type: gene signatures collected for Huntington's disease research
Resource: https://www.hdinhd.org/

Genes (164):
ACSS3, ACTB, AK4, AK4P3, AKT3, AMER2, ANAPC16, ANKRD29, AP2A1, AQP4, ARHGAP5, ARHGEF26, ARL8B, ASPH, B3GAT2, BACE1, BBX, BDH2, BMPR1B, BPNT2, BRWD1, CAB39, CAMTA1, CARNS1, CBFA2T2,
CBLN4, CCDC117, CDC50A, CERS6, CHML, CHPT1, CLEC2L, CLIP3, CNIH4, CYBRD1, DIRAS1, DIS3L2, DLG1, DLL1, DNAJC18, DOCK9, DTNA, EGR1, ENSA, ERBIN, FAM107B, FBXL16, FDFT1, FKBP5, GABRA1,
GABRG1, GDAP1, GDI2, GFM2, GJB6, GKAP1, GLIS3, GNA13, GOLIM4, GPCPD1, GPR155, GPRC5B, GRIN2A, GSK3B, GTF3A, IGDCC4, IL17RB, INO80D, IPO11, ITGB8, JAM3, JAZF1, KCNIP4, KCNQ5, KDM1B,
KDSR, KLHL24, KMT2C, LATS2, LCOR, LIFR, LIX1, LMBR1, LMO4, LRP2, MALAT1, MAML2, MEGF10, MGST1, MIR100HG, MKKS, MSI2, NAP1L5, NDFIP1, NDFIP2, NDRG3, NDUFA10, NFIA, NGEF, NHSL1,
NPAS3, OCIAD1, OPALIN, P2RY12, PAX6, PDE1A, PDK4, PM20D2, PPM1K, PPP2CA, PPP4R2, PTPN5, RASSF8, REPS2, RFTN2, RFX4, RHOBTB3, RHOU, RNF182, RXFP1, SALL3, SASH1, SCN4B, SCN8A, SCOC,
SCRN3, SLC14A1, SLC16A6, SLC16A9, SLC18B1, SLC25A16, SLC25A18, SLC25A40, SLC38A2, SLC44A1, SLC60A1, SLC7A2, SMAD1, SMAD5, SOS1, SOX2, STON2, SUPT16H, SUSD4, SYTL4, TEAD1, TGFB2, TGFBR3, TLCD4, TNRC6B,
TOLLIP, TRAPPC11, UBE2QL1, UHRF1, VPS35, VTA1, VXN, YAP1, ZBTB20, ZC3H12C, ZIC2, ZNF638, ZNF652, ZNRF3

Gene list: HD Grade 2 Markers In Human Frontal Lobe BA4 (HG-U133B) GSE3790
Study: GSE3790
